Organism: Homo sapiens
Source: Enrichr library RNAseq Automatic GEO Signatures Human
Set type: genes differentially expressed between conditions of a GEO RNA-seq study

Up-regulated or higher (250):
ABCA10, ABCC5, AC002398.9, AC097374.2, AC113404.1, AC145212.2, ACACB, ADARB1, AGAP6, AGAP9, AKR1C1, AKR1C2, ALDH5A1, ALOX15B, ALPP, AMY2B, ANKRD13B, AP5M1, AP5Z1, APC2, APOM, ARHGAP30, ARL4C, ARMC12, ARRDC4,
ASPDH, ASPNAT, BCL11A, BCL11B, BLOC1S5-TXNDC5, BMP2, BOC, BTG2, C1orf198, C21orf140, C6orf141, CBX6, CCDC169, CCDC71L, CCDC78, CD68, CDH16, CDH4, CDKN1A, CES2, CES4A, CFAP144P1, CH507-9B2.3, CIBAR1, CLPB,
CLYBL, COL2A1, COLQ, CRTC1, CSTA, CTC-471F3.5, CTD-3074O7.11, CXCL1, CYP27A1, CYP4F3, DCAF4L1, DGAT2, DGCR5, DMAP1, DNAH1, DPF1, DUOX1, DUSP2, DUSP7, EME2, ENTPD1, FAHD2CP, FAM78A, FAM78B, FBXO10,
FERMT1, FGFR3, FITM1, FMN2, FXYD3, FYN, FZD8, GAA, GFPT2, GLI4, GPAT3, GPR153, GRINA, H2BC5, HAS3, HCN2, HELZ2, HLX, HMOX1, HSD11B2, HSD17B2, IDUA, IL11RA, IL17REL, IL1A,
IL1RN, IL33, INKA1, INPP5D, IQSEC3, IVL, KANK4, KAZN, KCNQ3, KCTD17, KDM6B, KIAA1614, KIF21B, KRT14, KRT16, KRT6B, LCE1C, LENG8, LMF1, LRRC4B, LTB4R, LTB4R2, LYNX1, MACROD1, MAP3K10,
MFAP5, MFGE8, MMP2, MMP28, MRGPRX3, MRGPRX4, MSTN, MTSS1, MVB12B, MYL5, NBEAP3, NCF2, NECTIN4, NFASC, NME1-NME2, NOL8, NOP9, NPIPB9, NSG1, NSUN5P1, OGDHL, OLAH, ONECUT2, OPLAH, OSR1,
OTUD3, PABIR1, PARD6G, PCDH12, PHETA1, PHLDA1, PHLDA3, PHLDB3, PI3, PIP5KL1, PLCH2, PLIN4, PLPP4, PNLIPRP3, PROB1, PSPN, PTHLH, PTPRZ1, QRICH2, RAB3IL1, RAB6B, RBP4, RDH13, RHOBTB1, RIC3,
RP11-281O15.7, RP11-443P15.2, RP4-800G7.2, RPS6KL1, RPSAP52, RRAGD, RRP12, RRP7BP, S100A8, S100A9, SAMM50, SCAMP5, SCG5, SEC31B, SEPTIN3, SEPTIN5, SERHL2, SERPINB13, SERPINB2, SERPINB3, SERTAD1, SFTPD, SLAMF7, SLC13A3, SLC25A20,
SLC39A8, SMAD7, SMARCD3, SMTN, SNAI2, SOBP, SOX4, SPATA2, SPEF1, SPINK5, SPINK6, SPOCD1, SPRR1B, SPRR2D, STK10, STX16-NPEPL1, SULF2, SYN3, SYT7, SYTL2, TAF7L, TARS3, TBX15, TCP10L, TIGAR,
TMC7, TMEM132A, TMEM250, TMEM254, TMEM59L, TMPRSS9, TNFAIP6, TOP1MT, TP63, TPRG1, TPRG1L, TRIM16L, TRMT6, TWIST2, UNC5B, USP16, VASH1, WNK2, WNT5A, ZACN, ZBTB47, ZFP41, ZNF276, ZNF428, ZNF74

Down-regulated or lower (250):
AARS1, ACBD5, ADAM9, ADGRG6, ADIPOR1, ADSS2, AK4, AKT3, ALCAM, AMOTL2, ANKRD1, ANLN, ANP32E, ANXA1, ARHGAP18, ARHGAP23, ARHGAP29, ARL1, ASPH, ASPM, ATAD2, ATP13A3, ATP6V1G2-DDX39B, AXL, B3GNT5,
B4GALT1, BZW1P2, CALM3, CAMK2N1, CAP2, CARNMT1, CAVIN2, CCBE1, CCN2, CCND1, CCNG1, CCSAP, CD24, CENPE, CENPF, CEP55, CIT, CKAP2, CKAP2L, CLMN, CLU, COL8A1, CRIM1, CTNNAL1, CTXN1,
CUL4B, CUL7, CYFIP1, CYP4B1, DAPP1, DASS-161H22.6, DCBLD2, DENND5A, DEPDC1, DHTKD1, DHX15, DIAPH3, DKK1, DPY19L3, DSG2, ECT2, EFEMP1, EIF4EBP2, EIF4G2, ELF1, ENTREP3, ERGIC1, ERLIN1, ESYT2, ETNK2,
ETV5, EXO1, EZR, FAABTP, FAM111B, FAM20B, FAM3C, FAS, FBLN1, FBXO33, FDFT1, FOCAD, FUS, GALNT3, GALNT6, GAS2L3, GDE1, GFPT1, GLIS2, GNG12, GNPAT, GPX8, GTSE1, HACD2, HHLA1,
HMGCS1, HMMR, HNRNPR, HPS5, HSPB8, IDI1, IDS, IL17RE, IL1RAP, IL6ST, INSC, INSIG1, IREB2, ITGB5, JAGN1, KAT5, KIF14, KIF20B, KLHL4, KNL1, LAMB2, LDLR, LIMK1, LNPEP, LPGAT1,
LRRCC1, LRSAM1, MAN2A1, MANEA, MAP2K4, MAP3K14, MAP4K5, MAPK9, MBTPS1, MCAM, MELTF, MGLL, MIR1915HG, MKI67, MLLT11, MMD, MSANTD3, MSMO1, MTMR1, MYO5C, NCAPG, NCAPG2, NEMP1, NEMP2, NUDT21,
PACSIN2, PBDC1, PDE4D, PDLIM2, PDZD2, PFN2, PGM1, PHTF2, PIP4K2A, PIP4K2B, PKP2, PLBD2, PLEKHA2, PLOD1, POLQ, PRR11, PRR5L, PRRG4, PRSS8, PTPN9, RAB27A, RALB, RCAN3, RDX, REEP3,
RGS2, RMI1, RMND5A, RP2, RPA1, RTCA, SC5D, SCD, SEL1L3, SEMA4F, SEPTIN10, SGMS1, SGO1, SGO2, SH3BGRL, SHLD2P1, SHOC2, SHROOM3, SKA2, SLC16A5, SLC22A5, SLC25A13, SLC25A18, SLC26A2, SLC30A5,
SLC39A10, SLC39A9, SLCO4A1, SMC2, SMC4, SMURF2, SORT1, SPEG, SPTBN1, SREBF2, SSR2, SSX2IP, STAMBPL1, STARD4, STC1, SUN2, SVEP1, SYBU, TES, TGFBR2, THBS1, THSD4, TIPE1, TLN1, TMEM245,
TMEM64, TMTC4, TNFSF14, TNS2, TOP2A, TOX2, TRAM1, TRERF1, TRIOBP, TSPAN18, TTC7A, UACA, UBE2Q1, USP1, VPS26C, VPS37A, WASHC5, WDFY1, WWTR1, YAP1, ZBTB38, ZDHHC7, ZMAT3, ZNF367, ZNF467

Gene set: Tip60-Dependent Acetylation H2Az Lysine GSE110406 1
Study: GSE110406
